# MECP2

Organism: Homo sapiens
Source: Harmonizome dataset LINCS L1000 CMAP CRISPR Knockout Consensus Signatures
Set type: gene perturbation
Association: gene-gene associations by differential expression of gene A following perturbation of gene B
Measurement: gene expression by L1000 assay

methyl CpG binding protein 2. DNA methylation is the major modification of eukaryotic genomes and plays an essential role in mammalian development. Human proteins MECP2, MBD1, MBD2, MBD3, and MBD4 comprise a family of nuclear proteins related by the presence in each of a methyl-CpG binding domain (MBD). Each of these proteins, with the exception of MBD3, is capable of binding specifically to methylated DNA. MECP2, MBD1 and MBD2 can also repress transcription from methylated gene promoters. In contrast to other MBD family members, MECP2 is X-linked and subject to X inactivation. MECP2 is dispensible in stem cells, but is essential for embryonic development. MECP2 gene mutations are the cause of most cases of Rett syndrome, a progressive neurologic developmental disorder and one of the most common causes of mental retardation in females. [provided by RefSeq, Jul 2009] (NCBI Entrez Gene Database, 4204)

Increased expression (250):
PTN, EIF1AY, GNAS, RPS4Y1, CCL20, KRT19, KDM5D, EMP1, FABP7, CHI3L1, WIF1, ALDH7A1, FIS1, TACSTD2, GPX3, SCGB1A1, CXCL8, SSBP2, DOK5, FOXG1, CP, IGFBP2, MT1E, AKR1C3, GET1,
LGR5, CHAC1, TGM2, CPM, NIPSNAP2, ALOX5, DDX3Y, PPP1R1A, TNC, TSPAN6, WFDC2, TFPI, TMEM100, PRKCB, CYP1B1, NAV3, PLCB1, SPRED2, BCAT1, TFPI2, ADH1B, IKBKE, DCK, CNN3, GABRP,
VTCN1, RLN1, UGCG, ARHGEF6, KRT15, THAP12, MAOA, ASNS, CKS2, NME5, SOX11, TRIB2, RBM3, CYP4B1, CD59, LRIG1, PENK, IGFBP5, TSPAN31, CHRDL1, ALDH2, ITM2A, CETN2, ZNF22, TM4SF1,
HMGB2, AKR1C2, EMX2, ALDH1A2, IFT57, PEG10, PCP4, CORO2B, SC5D, FAM3C, DMAC2L, HNMT, EYA2, ARMCX1, RBX1, EXOC5, APLP2, ENC1, CEP15, MAD2L1, FHL1, ARMCX2, TMEM126B, SSX1, SH3BP4,
THSD7A, SPA17, LXN, COMMD10, DPYD, STEAP1, HSD17B12, BCL11A, CHEK2, ACP3, NPC2, MYL12B, SLC1A3, HSPA14, TMEM231, RSL24D1, RPRD1A, FGG, KLF10, FKBP1B, RGS4, GALNT3, CDH1, BTBD3, TIMM22,
RAMP1, POLE2, GLUL, GSAP, TMT1A, COPS7A, TSPO, SPON1, FERRY3, GARS1, LRRC17, RARRES1, CCK, PFDN5, ZDHHC6, RNF41, MYBPC1, GTF2A2, PLEKHF2, ELOVL5, PYROXD1, SCP2, TMEM14B, SFTPA2, APOC1,
ITGAE, PTK2B, GPX1, CLDN7, ACSL4, ADGRL4, DEFB1, SLC38A6, LMO3, SELENOT, EFNB3, GLOD4, IL33, MBOAT7, MAMLD1, PFN2, ARPP19, HP, CD1E, TMEM267, PITX3, ZDHHC13, NDP, UCHL1, NUDT11,
STK26, IL1R1, GAP43, STC1, NXT2, CAPZA2, CHI3L2, PNOC, TIMM8B, KRT13, SELENOF, CNIH1, MGAT2, EFNB2, LIF, FBXO3, PLK2, TBPL1, PRDX3, SINHCAF, PCNX4, B4GALT5, CYB5A, C1orf54, ARPC5,
TMOD3, DUT, B3GNT2, ATF1, ZBTB10, SEPHS1, CGRRF1, BPIFA1, ADK, ZNF226, EFHC2, UQCR10, NMB, DEPP1, ATP2B4, SCN3A, PPP3CB, ALB, PEX19, KRT5, BNIP3, GTF2H5, POSTN, TGFBI, TMEM135,
SUMO3, SOX17, CYP2E1, LEMD3, CCND2, NME4, AZI2, GGH, SLC6A14, RPS5, RAB6A, PGC, CLNS1A, NAMPT, BBOX1, ABCD3, MRPL48, CES1, NUSAP1, MLF1, MOB4, KCNJ2, IPO5, CDH6, CDKN3

Decreased expression (250):
MAP7, STXBP2, CA2, CXCL14, DNAJA3, GREM1, EEF1A2, TGFB1, PLXNB2, ISG15, NDRG1, CST1, SLC39A8, IFI6, TYMP, S100A12, SLC6A8, QPRT, NVL, MARCKS, TUBA4A, ADAT1, COL7A1, CALML5, ACKR3,
S100A7, BRCA1, BST2, SCUBE2, RGS5, FSCN1, ACTN4, ZYX, FERMT1, GUCY2C, BGN, SDC1, OAS3, VNN1, IFI27, HEPH, ECM1, XIC, AEBP1, TMEM176B, CCNA2, CGA, RIN2, ADCY9, TUBB2B,
WFDC1, C5AR1, BMP4, S100P, MX1, MVP, MMP11, SERPINA1, ARHGEF18, JMJD6, HERC5, FBP1, ETS2, SLC31A2, CCL5, ATP2A3, GAPDH, RRP12, CLTB, CLIC3, IL32, COL18A1, LEF1, RASSF2, BRD4,
L1CAM, PIP, MPO, MTUS1, CHST15, OASL, HSPA2, CDK18, PDGFD, ADGRG6, FGL2, HOXC6, PDZK1IP1, ABCA2, IRF7, IFITM1, HSPA1A, PLIN2, CTSA, FBLN2, HOMER3, COL10A1, MAPKAPK2, NCF2, MFAP3L,
MCOLN1, HS2ST1, CDA, FPGS, LAMP1, NBPF10, MYO1D, TMEM45A, HTATIP2, S100A8, FILIP1L, NAV2, MMP3, KRT16, CARD10, PTCH1, SLC39A14, RBM34, KLF2, CYP27B1, TUFM, DAP, FAM13A, DMTF1, TMEM63A,
GRINA, DOCK9, PNPLA6, LYZ, LONP1, MICAL2, CAD, SERPINB5, CST4, GBP1, ALDOA, TSC2, NINL, COMP, COLEC11, CYB5R2, TOX3, MX2, ACSM3, PIM1, MGLL, PCSK1N, PKD1P1, SCGB2A2, PILRB,
PLOD3, IVL, TFF1, XAB2, ERBB2, METRN, IRAK1, SYNGR3, KIF2C, PTK2, MINK1, MYO6, AOPEP, INTS1, MYRF, PMM2, TUFT1, CD93, THBS1, MAT2A, BCAR3, KAT2A, RGS16, KLF7, CSF1R,
EIF4EBP1, LRRFIP1, PDLIM7, CLU, RELB, ZNF160, BMP2, VARS1, RFTN1, IL7R, PARP12, COL1A1, PSMC5, RAPSN, ACADVL, S100A9, ANKS1A, NPIPA1, PRG2, COL16A1, CD14, CRISPLD2, SDC4, RHOB, IFIT3,
COL15A1, KRT8, SLC7A7, FCN1, COL6A2, HSPA4L, TCIRG1, MALT1, TMEM204, ARHGEF4, MPDZ, DDX21, SPRR2B, POLG2, ITGB4, PLEKHM1, COL11A1, KRT20, TCOF1, SF3A2, STK10, DLK1, TLE4, PA2G4, KLF11,
NQO2, MRC2, AP3D1, XPO6, DSG1, CXCR4, SAFB2, CDKN1B, PCSK6, DYNC1H1, HMGCS2, RABEP2, ST3GAL1, ARNT2, EIF2S3, LYPD3, OAS1, PXDC1, HIP1R, COCH, GOLIM4, MAP3K5, PPBP, FLII, NSMF

Link: https://ncbi.nlm.nih.gov/gene/4204
